# TNF-alpha-0.25 mg/kg in RSA/Saline-Rat-Liver-0.25d

Organism: Rattus norvegicus
Source: Enrichr library DrugMatrix
Set type: genes differentially expressed in rat or human cells and tissues after a compound
Resource: https://ntp.niehs.nih.gov/drugmatrix/

Up-regulated or higher (305):
A2m Abcb11 Acads Acox1 Acsl1 Acta2 Adamts1 Adh1c Adtrp Agt Akr1d1 Akr7a3 Alb Amigo3 Anp32e Apcs Apoa5 Arf4 Tat Atp5f1a Atp5pb Atp6ap2 Btg2 C13h1orf115 C1qb
C1qbp C3 C4bpa C4bpb C5l1 C9 Canx Ccdc47 Ccl2 Ccl22 Cd14 Cd302 Cd63 Cd74 Cdc42 Cdh17 Ces1c Cfi Cfl1 Chst10 Clcn1 Clk4 Cltc Clu Cnpy3
Coa5 Col4a1 Copa Copb2 Copg1 Copz1 Cp Cpb2 Cpt1a Creld2 Csad Ctsc Cxcl12 Cxcl9 Cycs Cyp1a2 Cyp2c22 Cyp2e1 Cyp3a18 Cyp3a23-3a1 Cyp7a1 Ddx1 Ddx6 Decr1 Depp1
Dnajc3 Dnpep Dpagt1 Dpyd Dstn Echdc1 Eef1b2 Lbp Eif2b4 Eif5 Eif5b-ps1 Emc2 Emc3 Enc1 Enpp2 Ephx1 Etf1 F10 Fabp1 Fads1 Fam111a Fbp1 Fbxw5 Fdft1 Fgb
Fkbp11 Fmo1 Fmo5 Gabarap Galnt2 Gars1 Gck Gda Gdf15 Glod5 Gmppa Gnai3 Golga7 Gpnmb Gspt1 Gsta2 Gstm1 Gstt3 Gys2 Hadh Hadhb Hao2 Havcr1 Herc4 Herpud1
Hmgcr Hmgcs1 Hnrnpf Hp Hrg Hsd17b2 Hspa13 Hspa5 Hspa8 Icam1 Idi1 Ipo4 Isyna1 Itih3 Itih4 Ivns1abp Kdelr2 Klf15 Klf9 Klkb1 Lamp2 Lars1 Lcn2 Lgals8 Lman1
LOC120102456 LOC498277 LOC685548 Ltbp4 Lyve1 Magt1 Manf Mat1a Mfsd2a Mif Minpp1 Mpc1 Mrfap1 Msmo1 Mst1 Mtor Mvd Myadm Myh9 Nherf1 Nomo1 Npm1 Nqo1 Nsdhl Nsun2
Nudt4 Nupr1 Nus1 Olig1 Orm1 P4hb Pcbp1 Pck1 Pdia3 Pdia4 Pdia5 Pfkfb1 Pgam1 Pgrmc1 Phb2 Pigr Pla1a Plaa Plac8 Plg Plpp3 Plpp5 Pnpla2 Pon1 Ppp2r1b
Ppp3r1 Prdx1 Prkar2a Proc Prps1 Psma1 Psmb10 Psmb7 Psmd2 Psme2 Rack1 Rad23b Raly Rbis Rbm10 Rcl1 Retsat Rexo2 RGD1565157 Rnf10 Rnf19a Rnps1 Rpl10 Rpl10a Rpl23
Rps6 Rraga RT1-Da S100a9 Sc5d Scfd1 Sdcbp Sdf2l1 Sec11a Sec11c Sec22b Sec23b Sephs2 Serp1 Serpina11 Serpina3c Serpina3m Serpina3n Serpina7 Serping1 Sf3b2 Skap2 Slc25a25 Slc25a3 Slc27a2
Slc38a2 Slc38a4 Slc3a2 Slc40a1 Slc4a4 Smim14 Smpd1 Snw1 Snx5 Sod2 Sparc Spcs3 Sqor Srm Srsf5 Ssr1 Ssr2 Ssr3 Stap2 Sumo3 Sypl1 Syvn1 Tagln2 Tardbp Tars1
Tfg Tgm2 Thada Tm4sf4 Tmbim6 Tmed10 Tmed2 Tmed9 Tmem214 Tmem248 Tmem97 Tnip1 Tob2 Tsku Tubb4b Tubb5 Ube2b Ugdh Ugp2 UGT1A6 Ugt2b15 Uqcrc2 Uso1 Vdac3 Vmp1
Wbp2 Yme1l1 Ywhah Zeb1 Zfp354a

Down-regulated or lower (295):
Aadat Abhd14b Abhd17c Acaa1b Acaa2 Acaca Acox2 Adhfe1 Adi1 Adora3 Auh Agxt2 Ahcy Akr1c14 Alad Alcam Amfr Ang Apoa1 Apoa2 Apoc1 Apoe Arf5 Arl1 As3mt
Asgr2 Atp5f1c Atp5f1d Atp5mc1 Atp5mc3 Atp5po Atp6v0b Atp6v1c1 Avpr1a Azgp1 Baat Banf1 Bckdhb Bkgd Bola1 Bri3 C1qa C2 Ca3 Camk1 Cbs Ccs Cdc50a Cdh1 Cdo1
Cebpa Cela1 Chpt1 Cideb Cisd1 Clpx Cmbl Comt Cops9 Cox7b Crb3 Creg1 Crem Cth Ctsh Cxxc5 Cyb5a Cyp2a2 Cyp2c11 Cyp2c6 Dab2ip Dapk1 Dcxr Ddc Dgat2
Dhrs1 Dhtkd1 Dmgdh Dnase1l3 Dpys Dusp2 Ebpl Echdc2 Eci3 Eef2 Egfr Ei24 Enpp3 Ethe1 Fabp7 Fahd2a Fam162a Fbxo9 Fcgrt Fetub Fndc3a Foxa2 Ftcd G0s2 Gadd45a
Gadd45gip1 Gamt Gbe1 Gc Gcgr Gchfr Gckr Gjb1 Gk Gldc Gls2 Gnmt Gnpnat1 Gpha2 Grhpr Grpel1 Gsta3 Gusb Haao Hacl1 Hmga2 HSD3B Hspe1 Ibsp Id2
Id3 Insig2 Irf1 Irf2bpl Isca2 Ivd Kank1 Kcna2 Khk Pnp Kynu Lage3 Lamp1 Lamtor2 Laptm4b Lcat Ldha Ldhal1 Lhpp Lipc LOC100125365 LOC120101643 Lrp1 Luc7l2 Macrod1
Mal2 Map2k5 Mcee Mgat3 Mgat4b Mgmt Mgst1 Mmp2 Mrpl15 Mrpl16 Mrps24 Mrps5 Msrb1 Mtarc2 Myo9a Nap1l4 Naxe Ndufa3 Ndufa5 Ndufb10 Ndufb11 Ndufb5 Ndufb8 Ndufv2 Nedd8
Nfe2l2 Nipsnap1 Nit2 Nlgn2 Nlrp6 Nme3 Notch2 Nptxr Nr1h3 Nrep Nt5e Nubp1 Osgin1 Otc Pabir1 Pah Parp16 Pdk1 Pdk4 Pecr Pemt Perp Pfdn1 Pgap6 Plbd2
Pmvk Pnrc1 Popdc2 Ppa1 Ppp1ca Ppp1r3c Prdx4 Prelid1 Prodh1 Prodh2 Prxl2b Psma4 Psmb4 Psmd3 Psme1 Pxmp2 Rab38 Rarres2 Rbp1 Rcbtb2 Rdh10 Reep6 RGD1309362 RGD1561181 RGD1565889
Rhog Rnase4 Rnaset2 Rnls Rpl32 Rps10 Rps11 Rps15 Rps17 Rps19 Rpsa Rrp7a S100a16 S100b Scp2 Scrn2 Sdhb Secisbp2l Selenoi Selenop Selenow Serpina10 Sert1 Shfl Sigmar1
Slc10a1 Slc19a2 Slc22a1 Slc22a18 Slc34a2 Slc66a2 Slco2b1 Smad5 Sod1 Spp2 St3gal6 Stac3 Stard10 Stmp1 Sult1e1 Sult2a1 Tacr1 Tbca Timm10 Tmem14c Tmem205 Tmem256 Tmem53 Tsc22d1 Tsen34
Tst Ttc13 Ubl3 Upb1 Uqcc2 Uqcrh Urah Use1 Vdac2 Vegfa Vkorc1 Vps29 Vps51 Wbp1l Wfdc2 Xylb Yipf1 Zfp36l1 Zfyve21 Znrf1
